Gene list: CPC001 PC3 24H-piretanide-10.0
Species: Homo sapiens
Database: Enrichr library LINCS L1000 Chem Pert
Set type: genes differentially expressed after treatment with a drug or compound
Resource: https://clue.io/

Up-regulated or higher (6):
- AASS (aminoadipate-semialdehyde synthase)
- ABI2 (abl interactor 2)
- BAG3 (BAG cochaperone 3)
- EXOSC4 (exosome component 4)
- MARS1 (methionyl-tRNA synthetase 1)
- TPI1 (triosephosphate isomerase 1)

Down-regulated or lower (8):
- CCDC33 (coiled-coil domain containing 33)
- CCDC40 (coiled-coil domain 40 molecular ruler complex subunit)
- CDK19 (cyclin dependent kinase 19)
- CGREF1 (cell growth regulator with EF-hand domain 1)
- CHEK1 (checkpoint kinase 1)
- COLGALT2 (collagen beta(1-O)galactosyltransferase 2)
- KLHL21 (kelch like family member 21)
- OPLAH (5-oxoprolinase, ATP-hydrolysing)
